# CRCGN011_HEPG2_24H:J22

Organism: Homo sapiens
Source: Harmonizome dataset Carcinogenome Chemical Perturbation Carcinogenicity Signatures
Set type: small molecule perturbation
Association: gene-small molecule perturbation associations by differential expression of gene following small molecule perturbation
Measurement: gene expression by L1000 assay

n-(9h-fluoren-2-yl)-2,2,2-trifluoroacetamide 2.52 um perturbation at 24 h in HEPG2 (Carcinogenome)

Increased expression (34):
BTK, MYLK, TREM1, P4HTM, CXCL2, PNKP, SQOR, PPARG, RRS1, NR1H2, TLR4, CXCR4, NUDT9, GPER1, CHN1, NFATC4, CD40, CALU, LTBR, IKZF1, NFIL3, CEBPD, MMD, SGSH, POLR2K,
CD86, LPAR6, SEC61G, NID1, SCRN1, CHCHD2, DNAJB2, TPI1, FOXO3

Decreased expression (35):
RGS2 ENOPH1 ZDHHC6 CDC20 FASTKD5 RFC2 USP6NL THAP11 MAP7 PCCB CCNB2 GNAS DDX3Y CDC25B CHIC2 TM9SF3 TLCD3A SLC7A5 PCNA HEATR1 RBM34 FAT1 ATP2C2 RPS4Y1 ABHD17B
RNF113A FOS TBCC KDM5D SLC35F2 FIP1L1 SEMA4D GRWD1 DDX42 FERMT1
